Organism: Homo sapiens
Source: Harmonizome dataset LINCS L1000 CMAP Chemical Perturbation Consensus Signatures
Set type: small molecule perturbation
Association: gene-small molecule associations by differential expression of gene following small molecule perturbation
Measurement: gene expression by L1000 assay

Increased expression (7):
SLC27A3, MCOLN1, MMP1, ITGAM, DNAJC15, FIS1, ISYNA1

Decreased expression (8):
RXYLT1 MNAT1 IL13RA1 ID4 PCK2 NR3C1 PDLIM1 SNAP25

Set: GALR2_FBS
